# NSC-3852

Organism: Homo sapiens
Source: Harmonizome dataset LINCS L1000 CMAP Chemical Perturbation Consensus Signatures
Set type: small molecule perturbation
Association: gene-small molecule associations by differential expression of gene following small molecule perturbation
Measurement: gene expression by L1000 assay

Increased expression (1):
HMOX1
